Set: Omeprazole_NCI-H1792
Species: Homo sapiens
Database: Harmonizome dataset Tahoe Therapeutics Tahoe 100M Perturbation Atlas
Description: Omeprazole perturbation in NCI-H1792 cell line (Tahoe Therapeutics)
Set type: drug perturbation
Association: gene-drug perturbation associations by differential expression of gene following drug perturbation
Measurement: gene expression by RNA-seq

Increased expression (100):
- HSP90B1 (heat shock protein 90 beta family member 1)
- GOLGA4 (golgin A4)
- SOD2 (superoxide dismutase 2)
- NAMPT (nicotinamide phosphoribosyltransferase)
- FNDC3B (fibronectin type III domain containing 3B)
- HSPA5 (heat shock protein family A (Hsp70) member 5)
- PCBP2 (poly(rC) binding protein 2)
- GPC6 (glypican 6)
- FAM13A (family with sequence similarity 13 member A)
- PRELID2 (PRELI domain containing 2)
- UBR5 (ubiquitin protein ligase E3 component n-recognin 5)
- CANX (calnexin)
- P4HB (prolyl 4-hydroxylase subunit beta)
- DSCAM (DS cell adhesion molecule)
- PDIA3 (protein disulfide isomerase family A member 3)
- RBM39 (RNA binding motif protein 39)
- MYOF (myoferlin)
- KCNMA1 (potassium calcium-activated channel subfamily M alpha 1)
- NCOA7 (nuclear receptor coactivator 7)
- ARF4 (ARF GTPase 4)
- SEC31A (SEC31 homolog A, COPII component)
- DDIT3 (DNA damage inducible transcript 3)
- ERRFI1 (ERBB receptor feedback inhibitor 1)
- GFPT1 (glutamine--fructose-6-phosphate transaminase 1)
- DLG1 (discs large MAGUK scaffold protein 1)
- KDM3A (lysine demethylase 3A)
- GPRC5A (G protein-coupled receptor class C group 5 member A)
- OS9 (OS9 endoplasmic reticulum lectin)
- OGA (O-GlcNAcase)
- ZNF292 (zinc finger protein 292)
- KMT2C (lysine methyltransferase 2C)
- SRP54 (signal recognition particle 54)
- ELL2 (elongation factor for RNA polymerase II 2)
- CD109 (CD109 molecule)
- EZR (ezrin)
- AKAP9 (A-kinase anchoring protein 9)
- ABL2 (ABL proto-oncogene 2, non-receptor tyrosine kinase)
- MORF4L2 (mortality factor 4 like 2)
- RAD51B (RAD51 paralog B)
- PABPC1 (poly(A) binding protein cytoplasmic 1)
- SQSTM1 (sequestosome 1)
- HUWE1 (HECT, UBA and WWE domain containing E3 ubiquitin protein ligase 1)
- SMAD3 (SMAD family member 3)
- MYC (MYC proto-oncogene, bHLH transcription factor)
- FBXL13 (F-box and leucine rich repeat protein 13)
- MYH9 (myosin heavy chain 9)
- ITGB1 (integrin subunit beta 1)
- FHIP1A (FHF complex subunit HOOK interacting protein 1A)
- COPB1 (coat protein complex I subunit beta 1)
- CTNND1 (catenin delta 1)
- NBAS (NBAS subunit of NRZ tethering complex)
- MCL1 (MCL1 apoptosis regulator, BCL2 family member)
- TRIO (trio Rho guanine nucleotide exchange factor)
- HSP90AB1 (heat shock protein 90 alpha family class B member 1)
- COPA (coat protein complex I subunit alpha)
- TTC3 (tetratricopeptide repeat domain 3)
- HDLBP (high density lipoprotein binding protein)
- NAV2 (neuron navigator 2)
- MON2 (MON2 regulator of endosome-to-Golgi trafficking)
- SUCO (SUN domain containing ossification factor)
- COG5 (component of oligomeric golgi complex 5)
- STAT1 (signal transducer and activator of transcription 1)
- SBF2 (SET binding factor 2)
- NDRG1 (N-myc downstream regulated 1)
- ENO1 (enolase 1)
- TNNC1 (troponin C1, slow skeletal and cardiac type)
- GALNT2 (polypeptide N-acetylgalactosaminyltransferase 2)
- TBC1D8 (TBC1 domain family member 8)
- SEC24A (SEC24 homolog A, COPII component)
- HELZ (helicase with zinc finger)
- PJA2 (praja ring finger ubiquitin ligase 2)
- PIK3C2A (phosphatidylinositol-4-phosphate 3-kinase catalytic subunit type 2 alpha)
- SLC6A6 (solute carrier family 6 member 6)
- APLP2 (amyloid beta precursor like protein 2)
- HNRNPA1 (heterogeneous nuclear ribonucleoprotein A1)
- SPAG9 (sperm associated antigen 9)
- LMAN1 (lectin, mannose binding 1)
- DYNC1H1 (dynein cytoplasmic 1 heavy chain 1)
- KDM2A (lysine demethylase 2A)
- HERC4 (HECT and RLD domain containing E3 ubiquitin protein ligase 4)
- ASPH (aspartate beta-hydroxylase)
- ARRDC3 (arrestin domain containing 3)
- P4HA1 (prolyl 4-hydroxylase subunit alpha 1)
- YME1L1 (YME1 like 1 ATPase)
- PPFIBP1 (PPFIB scaffold protein 1)
- VCL (vinculin)
- RBMS3 (RNA binding motif single stranded interacting protein 3)
- PDK3 (pyruvate dehydrogenase kinase 3)
- HDAC9 (histone deacetylase 9)
- GDI2 (GDP dissociation inhibitor 2)
- BIRC6 (baculoviral IAP repeat containing 6)
- TBC1D15 (TBC1 domain family member 15)
- TP53BP1 (tumor protein p53 binding protein 1)
- VMP1 (vacuole membrane protein 1)
- TBC1D5 (TBC1 domain family member 5)
- FOS (Fos proto-oncogene, AP-1 transcription factor subunit)
- CALU (calumenin)
- LDHA (lactate dehydrogenase A)
- TMTC2 (transmembrane O-mannosyltransferase targeting cadherins 2)
- RAB8B (RAB8B, member RAS oncogene family)

Decreased expression (100):
- TMSB10 (thymosin beta 10)
- VIM (vimentin)
- CAMK1D (calcium/calmodulin dependent protein kinase ID)
- PITPNC1 (phosphatidylinositol transfer protein cytoplasmic 1)
- NRG1 (neuregulin 1)
- MTSS1 (MTSS I-BAR domain containing 1)
- HMGA2 (high mobility group AT-hook 2)
- PTPN12 (protein tyrosine phosphatase non-receptor type 12)
- FTL (ferritin light chain)
- TFPI2 (tissue factor pathway inhibitor 2)
- DPYD (dihydropyrimidine dehydrogenase)
- APBB2 (amyloid beta precursor protein binding family B member 2)
- ANTXR2 (ANTXR cell adhesion molecule 2)
- CDH13 (cadherin 13)
- GLCCI1 (glucocorticoid induced 1)
- SDK1 (sidekick cell adhesion molecule 1)
- TIMP1 (TIMP metallopeptidase inhibitor 1)
- STC1 (stanniocalcin 1)
- MT2A (metallothionein 2A)
- NRP1 (neuropilin 1)
- RPLP1 (ribosomal protein lateral stalk subunit P1)
- RPS19 (ribosomal protein S19)
- ITGA2 (integrin subunit alpha 2)
- ARHGAP5 (Rho GTPase activating protein 5)
- S100A6 (S100 calcium binding protein A6)
- RPL36 (ribosomal protein L36)
- ITPR1 (inositol 1,4,5-trisphosphate receptor type 1)
- GAPDH (glyceraldehyde-3-phosphate dehydrogenase)
- SRGAP1 (SLIT-ROBO Rho GTPase activating protein 1)
- AKAP12 (A-kinase anchoring protein 12)
- VRK2 (VRK serine/threonine kinase 2)
- CLMP (CXADR like cell adhesion molecule)
- MAGI2 (membrane associated guanylate kinase, WW and PDZ domain containing 2)
- AKAP13 (A-kinase anchoring protein 13)
- RPS12 (ribosomal protein S12)
- RPS6 (ribosomal protein S6)
- PTMA (prothymosin alpha)
- SNX9 (sorting nexin 9)
- PTK2 (protein tyrosine kinase 2)
- IL1B (interleukin 1 beta)
- IGFBP3 (insulin like growth factor binding protein 3)
- SCD (stearoyl-CoA desaturase)
- RPLP2 (ribosomal protein lateral stalk subunit P2)
- RASSF8 (Ras association domain family member 8)
- RPL34 (ribosomal protein L34)
- NUMB (NUMB endocytic adaptor protein)
- B2M (beta-2-microglobulin)
- AGAP1 (ArfGAP with GTPase domain, ankyrin repeat and PH domain 1)
- BMPR2 (bone morphogenetic protein receptor type 2)
- TRPS1 (transcriptional repressor GATA binding 1)
- PRRX1 (paired related homeobox 1)
- ITGB3 (integrin subunit beta 3)
- RPS21 (ribosomal protein S21)
- WSB1 (WD repeat and SOCS box containing 1)
- ZEB2 (zinc finger E-box binding homeobox 2)
- ANXA10 (annexin A10)
- SERPINE2 (serpin family E member 2)
- CDK14 (cyclin dependent kinase 14)
- MARCKS (myristoylated alanine rich protein kinase C substrate)
- OSMR (oncostatin M receptor)
- RPL37A (ribosomal protein L37a)
- RPL18 (ribosomal protein L18)
- PMEPA1 (prostate transmembrane protein, androgen induced 1)
- FTH1 (ferritin heavy chain 1)
- TPT1 (tumor protein, translationally-controlled 1)
- PNRC1 (proline rich nuclear receptor coactivator 1)
- RPL23 (ribosomal protein L23)
- BMERB1 (bMERB domain containing 1)
- MSRB3 (methionine sulfoxide reductase B3)
- SOX4 (SRY-box transcription factor 4)
- RPS6KA3 (ribosomal protein S6 kinase A3)
- RPS27 (ribosomal protein S27)
- CD55 (CD55 molecule (Cromer blood group))
- FRMD4A (FERM domain containing 4A)
- TMEM165 (transmembrane protein 165)
- RPS8 (ribosomal protein S8)
- RPL35A (ribosomal protein L35a)
- WWC2 (WW and C2 domain containing 2)
- LGALS1 (galectin 1)
- DNAJC1 (DnaJ heat shock protein family (Hsp40) member C1)
- RPS3 (ribosomal protein S3)
- RPL17-C18orf32 (RPL17-C18orf32 readthrough)
- RPL12 (ribosomal protein L12)
- IFI44L (interferon induced protein 44 like)
- COXFA4L3 (cytochrome c oxidase associated subunit FA4L3)
- SIK3 (SIK family kinase 3)
- NAV3 (neuron navigator 3)
- RPL28 (ribosomal protein L28)
- LTBP1 (latent transforming growth factor beta binding protein 1)
- KTN1 (kinectin 1)
- STXBP5 (syntaxin binding protein 5)
- RPS29 (ribosomal protein S29)
- ABCA6 (ATP binding cassette subfamily A member 6)
- MAML3 (mastermind like transcriptional coactivator 3)
- FNBP1 (formin binding protein 1)
- GLIS3 (GLIS family zinc finger 3)
- TM4SF1 (transmembrane 4 L six family member 1)
- CXCL8 (C-X-C motif chemokine ligand 8)
- NPAS2 (neuronal PAS domain protein 2)
- RPL31 (ribosomal protein L31)
